Gene list: NN-Dimethylformamide-140 mg/kg in Saline-Rat-Bone marrow-1d
Species: Rattus norvegicus
Database: Enrichr library DrugMatrix
Set type: genes differentially expressed in rat or human cells and tissues after a compound
Resource: https://ntp.niehs.nih.gov/drugmatrix/

Up-regulated or higher (232):
Acsl4, Ahcy, Amfr, Ankrd13c, Anp32e, Anxa1, Ap1s2, Arap1, Arf5, Arhgdib, Arrb2, Asic3, Atp5mc2, Atp5mc3, Atp6ap2, Atp6v0b, Atp6v1a, Axin1, B3GNT1, Bcap31, Bri3, Btf3, Bzw1, C1qa, C1qbp,
C1qc, C2, Ca3, Canx, Cbln2, Ccl6, Cd1d1, Cd44, Cd74, Cdca4, Cdk1, Cdkn2c, Cenpt, Cfl1, Chchd3, Chst12, Cib1, Cisd1, Ckap5, Clta, Cndp1, Cnot10, Col2a1, Cope, Copz1,
Cox5a, Cxcl12, Dapk1, Derl1, Dhrs11, Dnpep, Dot1l, Dusp7, Eef1b2, Eif3h, Emc10, Etnk1, F5, Fam117a, Fam174a, Fam98a, Fastkd2, Fcgrt, Fcnb, Fgl2, Fhl1, Flna, Galnt2, Gars1, Gbe1,
Glul, Gmfg, Gripap1, Gusb, H1f0, H2ax, HIAT1, Hnrnpk, Hnrnpm, Hspa5, Hspa8, Ibsp, Icam2, Igfbp5, Ilk, Irf7, Itm2c, Itpa, Ivns1abp, Jchain, Jmjd1c, Klf6, Pnp, Kmt2c, Lamp1,
Laptm4b, Lcn2, Lcp1, Ldha, Ldhal1, Lgals3bp, LOC100910973, LOC366772, Lyl1, Macroh2a1, Maf, Marcks, Mgst1, Minpp1, Mmp9, Mogs, Mpp1, Msl2, Mta2, Myh9, Ndel1, Ndufa5, Ndufb11, Nfe2, Nme2,
Nomo1, Npc2, Npy, Os9, Pacc1, Papola, Papss1, Pcbp1, Pdcd6ip, Pdlim1, Pgam1, Pgap6, Pgk1, Phb2, Pld2, Ppp1r18, Prg2, Prps1, Prr13, Psme1, Ptpa, Ptpn11, Ptpn6, Pts, Rab8b,
Racgap1, Rack1, Ran, Rbm3, Rbpms2, RGD1561181, Rheb, Rmi1, Rnpep, Rpia, Rpl10, Rpl39, Rpl6, Rps10, Rps17, Rps19, Rps20, Rps3a, Rps6, Rps7-ps20, Rps8, RT1-DMb, Runx1, Samd9, Scarb1,
Selenbp1, Septin5, Sf3b3, Sfpq, Sgta, Sh3bgrl3, Shisa5, Shmt2, Skap2, Slc40a1, Slc7a1, Smpd1, Snrpel1, Son, Spcs3, Srgn, Srm, Ssr2, Ssx2ip, Stt3b, Sumo3, Tagln2, Tcp1, Thada, Timm8a1,
Tk1, Tle5, Tln1, Tm9sf2, Tmed10, Tmed7, Tmed9, Tmem147, Tmem50a, Tob2, Tomm22, Tpm2, Tpt1, Trappc2, Tsc22d4, Txn1, Txnip, Tyrobp, Uba2, Ube2f, Ubl3, Unc93b1, Uqcrh, Urod, Use1,
Utp3, Vcam1, Vdac2, Vwf, Wdr1, Wdr13, Zfp36l2

Down-regulated or lower (368):
Tnfsf12 Cdh1 Hbs1l Kmt5c Pan3 Emc6 Il16 Sag Tcp11l2 Npm1 Puf60 Psmc4 Ddx42 S100a9 Atp1b3 Resf1 Rab11b Wnk1 Rnaset2 Hal Tpm4 Brd2 Mcm4 Nfyc Prdx2
Kifc1 Cd36 Asns Ppm1a Acyp1 Rapsn Tpsb2 Prkd3 Calm3 Taldo1 Kcnn4 Lig4 C17h6orf62-ps1 Pcna Nlgn2 Plcl2 Setd1a Ctse Nsa2 Msrb1 Tmem14c Scoc Chd4 Creg1 Sdhb
Psmd13 Gypc Spag9 Mki67 Sec22b Mrps11 Prkag1 Col10a1 Odc1 Npr1 Tpcn1 Mgat1 Abtb1 Prr14 Cdc42 Dusp2 Ddx1 Ttc1 Cycs Akt2 Med23 Cd48 Lsm5 Inhbe Usp7
Eif2s1 Nedd4l Iah1 Dhrs1 Bnip3l Tfrc Isca1 Kif15 Tardbp Zfp469 Clk4 Nxt1 Rfx7 Ezh1 Atosb Anapc11 S100b Nubp1 Ywhag Apeh Emc3 Tacr1 Pip4k2a Ctcf Col1a1
Btg2 Rb1 Eif4a1 Copb2 Alox5ap Psmd3 Fbxw11 Gsta2 Glod5 Ubqln1 Mmp2 Dnmt1 Ndufb8 Mbd3 Hrg Tubb5 Cmpk1 Crebbp Bst1 Hipk1 Pnrc1 Psma1 Lyar Zmat2 Tspan8
Pkib Bpgm Prpsap2 Ptpn18 Eif5 Lamtor1 Gclm Rpl12 Prim1 Atp6v1c1 Tlnrd1 Tollip Psmc2 Nudt4 Glcci1 Rsad2 Stip1 Xpo7 Bloc1s2 Mmp14 Cma1 Rgr Wipf1 Sdcbp Nme1
Raly Fbxw5 Ccne1 Usf2 Pmvk Rasa3 Polr2c Adgre5 Sephs1 Abcb10 Map3k12 Psma4 Hemgn Pcmtd2 Trim28 Scn4a Gata1 Smc1a Nop53 RT1-DMa LOC498277 Psmb7 Arpc1b Mybl2 Top1
Lyz2 Selenop Alox15 Syk Dek Pnrc2 Dennd5a Nudt16l1 Gss Mcpt1 LOC120102456 Rps11 Cnppd1 Psmd4 Pik3cd Spc24 Slc7a7 Psmb10 Akr1a1 Fam89b Ubl4a Ap2m1 Smco4 Slc16a1 LOC682398
Cyb5a Psmb3 Furin Rhoc S100a4 Zfp410 Nup153 Rpsa Fam111a Alas2 Ewsr1 Nmnat3 Lsp1 Erp29 Ubqln4 Cox7a2l Maf1 Hmga2 Dennd4b Adrb2 Idh3g Atp5mc1 Rbm8a Cd63 Stk38
Fth1 Idi1 Cdc45 Rpl10a Gtpbp2 Gda Slpi Cirsr Mag Tcof1 Bap1 Anapc2 Hnrnpa1 Prdx1 Calm2 Vps51 Tmcc2 Lsm14a Hmgn1 Cdr2 Eef1e1 Trak2 Mvk Chd3 Map4k2
Vim Chst10 Arl5c Cd53 Ybx1 Ghdc Tuba1b Psma2 Arhgap11a Ciao2a Oxa1l Eif4e2 Thpol1 Ppp2ca Tbce Mpc1 Bms1 Nid2 Atp5pb Bach1 Serp1 Prpf4b Hmox1 Smad5 Sparc
Smox Rpl23 Cpeb4 Coro1b Ipo7 Abtb2 Kel Cnot8 Nup210 Git2 Sike1 Cox7b Ostf1 Apobec1 Tarbp2 Prc1 Cmtm7 Rraga Psme4 Col9a2 Arl4a Nptxr Adora3 Gnb1 Trir
Acta2 Wdr45 Bcas2 Arpc1a Ywhah Jagn1 Tubb4b Mob2 Hck Fam76a Kcna2 Pilrb2l2 Ppp1cc Slu7 Srsf5 Psmd6 Orm1 Srsf11 Ptp4a3 Timm23 Mrto4 Banf1 Hnrnpf Gch1 Steap3
Dazap1 Kansl1l Snw1 Gadd45a Ppp1ca Fbxo7 Rnf10 Tbca Rps15 Sae1 Sert1 Ccdc47 Ube2b Cltc Hectd1 Pecr Ypel3 Kat2b Limd2 Stmp1 Atg16l1 Dmac2 Prph Khk Prf1
Tmpo Ctsz Cdc25b Cdc42ep3 Rab27a Ctnnbl1 Lig1 Atg101 Wbp2 Bsdc1 Sft2d1 Srd5a3 Dnajc9 Gdi2 Kntc1 Pabir1 Mxd3 Mkrn1
